HOXD11
Homo sapiens, CM4AI KOLF21J CRISPRi Gene Perturbation Atlas, Harmonizome

Up-regulated genes (235):
TREML1 ASCL3 ZNF506 TTLL2 CLDN18 NACA2 PCDHGA7 CHRNA7 OVCH2 HUS1B INO80 SLC2A2 GALNT15 ST7 CIMIP2C OR3A3 HEMGN RRAS2 MAP3K19 KLHL1 ZNF711 HNRNPUL2 PSMA8 SERPINA11 RPS23
MUC5AC BTC ITPKA ATP13A4 RHBDD2 OR51I2 FMO1 MAGEA12 FGR SLC4A10 FOXN4 TMEM238L PPP1R3G NANOS2 BIN2 AQP8 ADAM7 GPR179 ALOX15 HLA-G CTSW WBP4 LOC114841035 PLA1A SUSD2
PCDHGB1 CIROZ ACP4 CCNO ZNF277 TIGD3 NAV2 GJB4 COPS3 SMYD1 AKAP3 ARID2 ASGR2 LRRTM2 SLC44A1 PMP2 WNT2 GRIN2C PLA2G5 STING1 BIRC3 PLEKHG7 KCNK16 LILRA2 TAS1R1
MISP FOXR1 TLE3 SPICE1 SPATA4 P2RX1 EBF2 SPEGNB RDH8 LDHC ZNF24 ARSH LOXL4 C10orf105 MTCP1 UBQLNL HLA-DQA1 LAPTM5 HID1 SAMD7 OR2AG1 FXYD2 PRELP IL12A VEGFA
FOXC1 POLR2B OTOF PLA2G4E CLEC14A RUMY2 RNASE11 PRDM12 RAB39A PCDHB7 S100P SYCE3 C1orf105 LAMP5 TDRD6 OLIG2 EIF4EBP1 CCDC187 ZNF831 SLC7A4 GCKR HSD17B13 DDX3X NXNL1 ART1
ARMH1 LST1 C18orf54 ITGB3 LITAFD TMEM132E PTPN20 SLC37A2 IGFL2 TCF24 SATB2 KRT3 SPMIP10 LRRC4 CRB2 GSTT2 GAREM2 FETUB TMC3 MEP1A DMRT1 TNFRSF9 ACTC1 ORM2 APOBEC4
WDR44 CLUL1 MYADML2 LYPD5 NMUR2 ZSWIM8 OSGIN1 PLVAP PKDREJ HPR GLYAT SULT1B1 MYH7 CTF1 CD3D GPR62 CD19 NMI AKR1B15 ALKBH6 PPP1R27 PDILT TEX53 VN1R2 C8orf74
CLCA1 ZMYND10 KNG1 ADGRE3 TAF9B SLAMF1 SLC27A3 IL1R1 FBXO39 TAF7L CCDC70 SELENOP FSHR ATOH8 TNFSF8 TIGD6 CTAGE4 SMAD1 CELA3A TAS2R42 CAMK2A CCDC146 IL25 TMUB1 ABCA8
H2BC4 CFAP100 GOLGA6A EIF2AK4 GSTT4 WNT8B NECAP1 AGTR1 BAZ1B ZNF142 MYBPC3 PTH CASP5 GJC2 P2RX6 EPHB3 FAM186A MYH1 TTC23 CARD9 UGT1A8 PCDHB8 ERMAP SBF2 MYT1L
HTR3D S100A1 SPATA22 SLC7A8 TMPRSS3 ICAM4 LRIT1 NKX6-3 SST ART4
